Gene set: LJP005 MCF7 3H-SAR-245408-10
Species: Homo sapiens
Database: Enrichr library LINCS L1000 Chem Pert
Set type: genes differentially expressed after treatment with a drug or compound
Resource: https://clue.io/

Up-regulated or higher (65):
SPAG4, POSTN, HAPLN1, CYP3A5, AKAP12, YWHAE, SPRY1, EIF5A, PSCA, NEBL, SULF1, SOX4, PRSS2, EPS8, CFH, EPHA3, GPM6A, SMAD1, CCNG2, EGFR, MGP, TSPAN12, MEOX2, TUBB2A, GRAMD1C,
EGR3, SCYL3, DCLK1, ANO1, KCTD5, PTPRN2, APOD, MSMB, SLC1A4, SATB1, FAM3C, MYH11, ID4, TLR4, COL21A1, ATP2B1, DEPP1, RAP1GAP, LHX2, HEY1, APOLD1, PLPP3, CDK19, RGS5, FOXG1,
EAPP, RNF128, MYOF, ECI2, COL3A1, TIPARP, C6orf62, COL1A2, NR2F6, MAGEA3, DMD, ZIC1, NME7, GFOD1, NFIB

Down-regulated or lower (44):
MXRA5, FAS, SELENBP1, FGG, MUC5B, PDLIM2, LGALS1, FGB, BEX4, DRAM1, MMP9, CCND2, PSTPIP2, STAR, HES1, NEFH, GNAI1, RNF167, IFITM2, ITGAM, SLCO3A1, C2CD5, CEACAM6, IFITM1, CSTA,
GAL, TRIB3, NINJ2, LAMP3, STC2, BAX, CAPN3, H1-0, GAS1, CRABP1, RFX5, HSPA2, C1R, NELL2, PLXNC1, PEG3, ADRB2, VSNL1, GALNT6
